CRCGN017_MCF10A.TP53.M_24H:M07
Homo sapiens, Harmonizome dataset Carcinogenome Chemical Perturbation Carcinogenicity Signatures

chlordane 99.8 um perturbation at 24 h in MCF10A.TP53.M (Carcinogenome)

Set type: small molecule perturbation
Association: gene-small molecule perturbation associations by differential expression of gene following small molecule perturbation
Measurement: gene expression by L1000 assay

Increased expression (268):
EDEM1, DYRK3, GNAI1, HBA1, MSRA, WIF1, RBP4, KIF5C, COMP, IL1B, ACAA1, SERPINE1, WFS1, SQSTM1, TXNRD1, NUCB2, CSNK2B, TNFRSF6B, SERHL2, KLF13, NT5E, GRIN2C, DFFA, MAST2, RUNDC3A,
SLC35G2, DKK3, NUDT11, TSHZ2, COA7, CDCP1, WNT7A, IER3, NMNAT2, NTSR2, FKBP14, ITGA2, TSPAN5, SIRT3, IFNGR2, TRIB1, CTSZ, SNAP25, PTGIR, STK10, FNDC4, KIFC3, PID1, HMGA2, TBC1D31,
CNRIP1, UBQLN2, ZNF423, TRIM66, POM121, SIK2, VTN, MMD, PRX, GLRX, PCOLCE, HMGA1, IGF2BP3, HSD11B1, FKBP6, LAGE3, SEZ6L, STK32B, CASP2, BEGAIN, KPLCE, HYI, STX1A, GSTM5, HHIPL2,
CEACAM4, GDPD2, MT1M, B3GAT1, ELAVL3, ANKH, LRRN2, KIAA1614, GPT, GTPBP2, LARP6, BPHL, POU2F2, ARHGEF2, TPD52L2, FCHO1, ATXN2, PSMC5, KIFBP, DPF3, NPTX1, SHC3, AK5, KIRREL1, FBLN2,
MYOZ3, CXCR1, AQP9, PLEKHG5, FAH, FBXO41, FZD10, SYN1, AQP7, GJC2, BAG6, SLC5A2, GNB3, GAS7, CRAT, APLP1, EEF1AKMT4-ECE2, JADE3, CYBRD1, MSTO1, DUSP6, RAG1, SCGB2A2, ABHD6, SEMA4F,
LAMC2, TEX261, PHGDH, CEND1, POMGNT1, LIF, IL23A, MPPED1, CSNK1E, RCN3, DNASE1L1, MORN1, DPEP1, GNG4, CCDC87, CETN1, ZNF506, E2F3, FICD, BRSK2, ITIH4, ANGPTL2, ZBTB40, OR2S2, BMP8B,
NOPCHAP1, VCY1B, DRAP1, EIF2B4, IL15RA, IL20RA, ZNF548, FAM50A, MMP9, CTSL, KIF13B, TAGLN3, NEK11, IL1A, GABRA4, GRINA, SLC4A3, HSD17B3, AMN, GABRB1, LUZP4, NT5M, MAFG, SPRY4, DLX5,
AGRP, GPR153, MXRA8, RECQL4, OR10H3, ARVCF, CPEB1, CES3, AKAP3, ITIH2, GABRD, TCIRG1, SEMA7A, IL13, OR10J1, ARHGAP29, NALF1, G6PC2, SLC13A3, SCGB1D2, KCNJ2, GNA15, MAP4K4, RCVRN, CTSF,
PRR36, TMEM143, CELF3, ACTL6B, MFHAS1, COL5A1, DOCK4, MEPE, RAB11FIP2, RNF103, OR1E2, GRM4, TSKU, PACSIN1, TGFB3, XPNPEP2, DIPK2B, ITGA10, DAGLA, MYH7B, PRRX1, IPO9, ZNF835, P3H1, DUSP4,
HOXA7, AKIP1, ANKRD11, ASCL3, SLC12A4, CRLF2, FTCD, AADAC, SLC68A1, EFCAB6, SLC35E2B, LRRN3, KDM5C, ICAM5, HSF1, SSTR4, CXCL3, GPR161, CCL16, GDAP1L1, NINJ2, PCK2, TNN, ETS1, ZBED1,
GFOD1, ETV5, TEX2, RBM41, MEFV, ACVR1, PPEF1, JCAD, MDFI, CYP26B1, PDE6B, CLIP2, PLG, GJB1, ADCYAP1, IFNA7, NIPSNAP3B, SDK2

Decreased expression (172):
MSMO1, COG7, DCK, UQCR10, C1QBP, TES, TM9SF3, HMGCS1, INSIG1, TENT5C, JMJD6, CCNB2, HSD17B7, NLRP2B, ITGAE, PSME1, SNRNP25, UQCRC2, GGA2, CIAPIN1, SLC25A46, HSPB1, DNAJB1, HMGCR, ADI1,
HMG20B, DCTN5, RAD51C, TCEA2, HSD17B11, CGRRF1, INTS3, EZH2, CDK7, MCM9, SLCO4C1, ZNF263, ZDHHC7, PRPF18, ERI2, ENOPH1, STMN1, GTF2A2, RNF167, HERC6, ARMCX6, S100A4, SAP30BP, ANXA2, ZZZ3,
DUSP14, TUFM, FOSL2, STOML2, CTNND1, TSPAN6, ZNF267, CD2, CCNB1IP1, SLC9B2, PMF1-BGLAP, CDC40, RGS1, MAD2L1, BZW2, ODAM, SRSF2, DDX46, MUC7, COMMD10, SYNE2, SEMA4D, ANAPC10, CMC2, COA3,
ARFIP2, IDI1, ADH5, NCBP3, INTS12, UNC13B, DNAJC15, MIS12, KAT7, MRPL33, ARL6IP1, PALB2, TSC22D3, SCGB1D1, EMC8, CPNE3, BTAF1, EAPP, PTS, ICOS, PITX1, SCNN1B, NCK1, PLAC8, SRSF3,
ANKRD10, STATH, NR2F2, MRPL12, POLR2K, PPM1D, MRPS7, COQ2, TMSB10, CTSC, BNIP2, WAPL, HAPSTR1, NUBP2, TIGAR, GDE1, ZCCHC10, MSN, ATP5PD, SACM1L, PIR, ZNF571, PRPS2, RPP30, MXRA7,
APEX1, COQ7, POLR3E, ALDOC, DLGAP5, POLR3K, CSTA, NCOA4, PDE4D, HDAC1, DTWD1, RNFT1-DT, GZMK, TSPYL4, GPR65, ATG5, DCTN3, THUMPD1, PPA2, LBR, HSPA14, YME1L1, DERA, PCBD1, UBE2D3,
NMD3, CD3D, HSBP1, CKS2, SNRPD2, LSM7, NECTIN4, ZFAND1, PRR15L, G3BP2, SNX3, NAA16, EPHX3, MGAT4A, PIK3CB, UBA5, ADH7, PPP4C, MBIP, ZBTB11, DHRS11, SYTL2
